Organism: Homo sapiens
Source: Harmonizome dataset CMAP Signatures of Differentially Expressed Genes for Small Molecules
Set type: small molecule perturbation
Association: gene-small molecule associations by differential expression of gene following small molecule perturbation
Measurement: gene expression by microarray

Increased expression (100):
ACE2 ADAP1 ADGRD2 ADRA1A ADRB3 ANGPTL4 AQP4 ATP2A3 BCAT2 BMP2 BRF1 C11orf16 C4BPA CACNG1 CCNP CCR9 CHAT CKMT2 CLDN18 CLEC1A CLMN DMBT1 DUSP1 EGR1 EIF3F
EPS15L1 ESR1 EYA3 FBXL18 FBXO4 FOXO4 FUT2 GABBR2 GNAO1 GNAQ GNG3 H2AC16 HCN4 HCRTR2 HHAT ICAM5 IGL IL12RB2 IL36G INO80D IPCEF1 JADE2 KIF21B KLK10 LTBP4
MEF2D MLLT10 MORN1 MTMR8 NCALD NMRK2 NNMT NPY6RP NRF1 NRP2 OPCML OR1D2 OXCT2 PDLIM4 PIP PLD1 PLK3 PRB1 PRDM2 PSD4 PSORS1C1 PTCRA PTPRJ RAB40C RASL11B
REEP1 RHAG RIMS3 SCD SCNN1A SDHB SFTPB SH2D3C SKIL SLC30A5 SLC39A2 SOSTDC1 SOX2 STAB2 STRA6 SVEP1 SYT11 TACC1 TAOK2 TBCD TMPRSS6 TTC12 WNT3 ZIC3 ZSCAN18

Decreased expression (99):
- A1CF (APOBEC1 complementation factor)
- ADGRB2 (adhesion G protein-coupled receptor B2)
- AGO4 (argonaute RISC component 4)
- AK5 (adenylate kinase 5)
- ANKFY1 (ankyrin repeat and FYVE domain containing 1)
- ANP32A-IT1 (ANP32A intronic transcript 1)
- ANXA2P1 (annexin A2 pseudogene 1)
- APH1B (aph-1B gamma-secretase subunit)
- ARSB (arylsulfatase B)
- B3GNT3 (UDP-GlcNAc:betaGal beta-1,3-N-acetylglucosaminyltransferase 3)
- BFSP1 (beaded filament structural protein 1)
- BRIP1 (BRCA1 interacting DNA helicase 1)
- BTBD8 (BTB domain containing 8)
- CAMKMT (calmodulin-lysine N-methyltransferase)
- CDH19 (cadherin 19)
- CEMIP2 (cell migration inducing hyaluronidase 2)
- CHAC1 (ChaC glutathione specific gamma-glutamylcyclotransferase 1)
- CHRDL1 (chordin like 1)
- CLDN14 (claudin 14)
- CLSTN3 (calsyntenin 3)
- CLUHP3 (CLUH pseudogene 3)
- COLGALT2 (collagen beta(1-O)galactosyltransferase 2)
- CPED1 (cadherin like and PC-esterase domain containing 1)
- CXCL6 (C-X-C motif chemokine ligand 6)
- CYBRD1 (cytochrome b reductase 1)
- DDX60 (DExD/H-box helicase 60)
- DENND4A (DENN domain containing 4A)
- ESM1 (endothelial cell specific molecule 1)
- EXOC5 (exocyst complex component 5)
- GALK1 (galactokinase 1)
- GUCY1B2 (guanylate cyclase 1 soluble subunit beta 2 (pseudogene))
- HDAC9 (histone deacetylase 9)
- HSD17B8 (hydroxysteroid 17-beta dehydrogenase 8)
- HSF2 (heat shock transcription factor 2)
- IFI6 (interferon alpha inducible protein 6)
- IFT54 (intraflagellar transport 54)
- IKZF5 (IKAROS family zinc finger 5)
- KCTD17 (potassium channel tetramerization domain containing 17)
- KIAA0513 (KIAA0513)
- KIAA1549L (KIAA1549 like)
- KLF3 (KLF transcription factor 3)
- KRT34 (keratin 34)
- LIG4 (DNA ligase 4)
- LPAR6 (lysophosphatidic acid receptor 6)
- LY96 (lymphocyte antigen 96)
- MAP3K7CL (MAP3K7 C-terminal like)
- MBTPS2 (membrane bound transcription factor peptidase, site 2)
- MCOLN3 (mucolipin TRP cation channel 3)
- MEX3C (mex-3 RNA binding family member C)
- MX1 (MX dynamin like GTPase 1)
- NPIPB3 (nuclear pore complex interacting protein family member B3)
- NR3C2 (nuclear receptor subfamily 3 group C member 2)
- NTSR1 (neurotensin receptor 1)
- OCLN (occludin)
- OGDHL (oxoglutarate dehydrogenase L)
- OSMR (oncostatin M receptor)
- P2RX4 (purinergic receptor P2X 4)
- PAN2 (poly(A) specific ribonuclease subunit PAN2)
- PEX13 (peroxisomal biogenesis factor 13)
- PIGQ (phosphatidylinositol glycan anchor biosynthesis class Q)
- PLAU (plasminogen activator, urokinase)
- PPM1H (protein phosphatase, Mg2+/Mn2+ dependent 1H)
- QSER1 (glutamine and serine rich 1)
- RAB3A (RAB3A, member RAS oncogene family)
- RGS19 (regulator of G protein signaling 19)
- RRAGB (Ras related GTP binding B)
- RUSC2 (RUN and SH3 domain containing 2)
- RWDD2A (RWD domain containing 2A)
- S100A3 (S100 calcium binding protein A3)
- SAMD9 (sterile alpha motif domain containing 9)
- SCUBE3 (signal peptide, CUB domain and EGF like domain containing 3)
- SDC3 (syndecan 3)
- SERPINB2 (serpin family B member 2)
- SGK2 (serum/glucocorticoid regulated kinase 2)
- SGPP1 (sphingosine-1-phosphate phosphatase 1)
- SH3GLB2 (SH3 domain containing GRB2 like, endophilin B2)
- SLC9A7 (solute carrier family 9 member A7)
- SPIDR (scaffold protein involved in DNA repair)
- ST3GAL5 (ST3 beta-galactoside alpha-2,3-sialyltransferase 5)
- SULT2B1 (sulfotransferase family 2B member 1)
- SYNE3 (spectrin repeat containing nuclear envelope family member 3)
- TAGLN3 (transgelin 3)
- TBC1D17 (TBC1 domain family member 17)
- TMEM209 (transmembrane protein 209)
- TMEM40 (transmembrane protein 40)
- TMEM53 (transmembrane protein 53)
- TNFSF12 (TNF superfamily member 12)
- TRPV6 (transient receptor potential cation channel subfamily V member 6)
- UBQLN4 (ubiquilin 4)
- UGT8 (UDP glycosyltransferase 8)
- USP5 (ubiquitin specific peptidase 5)
- ZNF180 (zinc finger protein 180)
- ZNF254 (zinc finger protein 254)
- ZNF286A (zinc finger protein 286A)
- ZNF37BP (zinc finger protein 37B, pseudogene)
- ZNF675 (zinc finger protein 675)
- ZNF702P (zinc finger protein 702, pseudogene)
- ZNF747 (zinc finger protein 747)
- ZW10 (zw10 kinetochore protein)

Gene set: medrysone-3705
